Organism: Homo sapiens
Source: Enrichr library LINCS L1000 Chem Pert
Set type: genes differentially expressed after treatment with a drug or compound
Resource: https://clue.io/

Up-regulated or higher (6):
AASS, ANXA11, ERAP1, LSM14A, TBC1D1, XBP1

Down-regulated or lower (14):
GOLGB1, ARL4D, LYRM1, CD33, SNCA, CD7, AFF1, GOLGA2, RADX, IGFBP1, MAPKAPK2, NPAS2, HBS1L, ERBB2

Set: CPC001 VCAP 6H-syk inhibitor-10.0
